Ret knockout mouse GSE32093 sample 2013
Mus musculus, Enrichr library Gene Perturbations from GEO

Study: GSE32093
Set type: genes differentially expressed after knockdown, knockout, mutation or overexpression of the named gene
Resource: http://www.ncbi.nlm.nih.gov/geo/

Up-regulated or higher (285):
2310022B05Rik 2410006H16Rik 2610524H06Rik 2810405F15Rik Acat1 Ackr3 Actb Actn3 Adcy2 Ahsp AI593442 Alas2 Alcam Alyref Alyref2 Amotl2 Anxa2 Ap3s1 Apold1 Arpc3 Asah1 Atf3 Atp5f1b Atp5f1e Atp5pd
Atp6v0e Atxn7l3b B2m B4galt7 Bcap31 Bmper C1qb Ca2 Capn6 Capns1 Ccn1 Cd248 Cdh11 Cdkn1c Cep20 Cfh Cirbp Clk1 Clk3 Col1a1 Col1a2 Col25a1 Col2a1 Col3a1 Col5a2
Col6a1 Col6a2 Col8a2 Cope Copz2 Cox7a2l Coxfa4 Crabp1 Csdc2 Csf1r Csrp2 Cst3 Ctsd Ctss Cxcl12 D430019H16Rik Dancr Dbp Dctn2 Dnm3os Dusp1 Dynlt1a Ech1 Eci2 Ecm1
Efemp1 Egr1 Eif1b Eif3f Eif4a2 Emp3 Erdr1x Etfb Fam120aos Fat4 Fau Fbn2 Fis1 Fkbp7 Fos Fosb Foxc1 Foxd1 Fth1 Fxyd1 Gabarap Gas1 Gas5 Gba1 Ghr
Gm10269 Gm10335 Gm11627 Gm16374 GM19831 GM20249 Gm3150 Gm5643 Gm5805 Gpc3 Gpm6b Gpx1 Gpx8 Grcc10 Grina Gsta4 Gstm2 Gstm5 Gucy1a1 H2ac23 H2bc4 H3f3b Hba-a2 Hbb-b1 Hcfc1r1
Hexa Hint2 Hmox2 Hnrnpl Dap Id1 Id2 Ifi30 Iigp1 Ik Immp1l Inafm1 Iscu Islr Jun Klf4 Klf6 Ldb2 Lgals1 LHFP LOC100504128 LOC100504949 LOC106740 Lonrf1 Lrpap1
Lyrm4 Maf Maf1 Maged1 Maged2 Mfap4 Mgp Micu2 Mir100hg Mirlet7d Mmp11 Mmp2 Mn1 Mpnd Mrpl33 Mxd4 Mxra8 Naca Naxe Ndufa1 Ndufa2 Ndufa3 Ndufb10 Ndufb11 Ndufb4c
Nenf Nfia Nfib Nfu1 Nnat Nr2f1 Nrep Nsmce1 Oaz2 Id3 Oser1 Pafah1b3 Pam16 Pax1 Pcbd2 Pcdh8 Pex39 Pfn1 Pgm5 Phlda1 Phpt1 Piezo2 Pink1 Pkdcc Pnrc1
Pnrc2 Ppib Ppic Psma2 Psme2 Ptger4 Pttg1ip Rbp1 Rcn3 Reep5 Rhob Rnaset2b Romo1 Rpl14 Rpl23 Rpl27a Rpl31-ps12 Rpl32 Rpl35a Rpl36 Rpl6 Rpl7a Rpl9 Rplp0 Rplp2
Rps11 Rps14 Rps18-ps6 Rps27rt Rps3a1 S100a10 S100a11 S1pr3 Sap30l Saraf Sdf2 Sec61g Selenop Selenow Septin9 Serf1 Serpinh1 Sfrp2 Sfxn3 Sgk1 Shisa2 Shisa3 Shkbp1 Sipa1l2 Slc18b1
Slc26a7 Slc4a1 Slc4a2 Smim14 Smim48 Snai2 Sned1 Snhg8 Snrnp27 Snrpd2 Snrpe Socs3 Sparc Srp14 Sulf1 Tax1bp3 Tcim Tgfbi Tmem176a Tmem176b Tmem198b Tmem223 Tmem256 Tmsb4x Tshz3
Tspan31 Twist1 Txnip Uqcc5 Uqcrh Vps37d Wsb1 Xist Ypel5 Zfas1

Down-regulated or lower (315):
2600001M11Rik, 2610318N02Rik, 3010003L21Rik, 5830408B19Rik, Aars1, Abce1, Acsm3, Ahcy, Ajuba, Akr1b1, Aldh1a2, Aldh1a7, Anp32b, Anp32e, Arg1, Arg2, Arhgap11a, Arhgdia, Asf1b, Asns, Asnsd1, Atf1, Atp5mc3, AU020206, B4galt6,
BC094435, Bcat1, Bend3, Bex1, Bex4, Birc5, Bnip3, Btaf1, Bud31, C1qbp, Calb1, Calr, Ccna2, Ccne1, Cct5, Cct6a, Cd81, Cd83, Cdc14b, Cdc6, Cdca7l, Cdh1, Cdk1, Cdk8, Cdt1,
Cenps, Chaserr, Chchd1, Chtop, Cldn12, Cldn6, Cldn7, Cldn8, Clic4, Clspn, Col18a1, Cpsf4, Crlf1, Cse1l, Csnk2b, Ctps1, Cxcr4, Dcp2, Dctpp1, Ddb1, Ddit4, Dhcr7, Dhx40, Dis3, Dkc1,
Dlk1, Dnah11, Dnaja1, E330027M22Rik, Ect2, Eif1a, Eif5, Emx2, Enc1, Eno3, Esrp1, Exosc6, Ezh2, F2rl1, Fam169a, Fam98a, Farsb, Fbl, Fbxo5, Fcf1, Fen1, Fev, Fhl1, Fkbp3, Fnbp1l,
Fndc3c1, Foxp4, G3bp2, Gata3, Gdnf, Gga2, Cycs, Gm12191, GM19420, Gm3373, Gm4076, Gm8801, Gm9790, Gmps, Gnl3, Gpc1, Grwd1, H2-DMb2, H2bc13, Hacd3, Hat1, Hbb-bh1, Hdgf, Hk2, Hmga1b,
Hmgb1l, Hmgcs1, Hnrnpa3, Hnrnph2, Hnrnpll, Hnrnpu, Hoxb1, Hoxb5os, Hoxb8, Hoxd13, Hoxd8, Hoxd9, Hpcal1, Hpf1, Hpgd, Hprt1, Hsd11b2, Hsp90aa1, Hspd1, Iars1, Idh1, Idi1, Ift74, Igdcc3, Insig1,
Ints7, Ipo11, Ireb2, Isl1, Iws1, Kdm2b, Kpna2, Kpnb1, Krt18, Krt8, Larp4, Larp4b, Lbr, Ldha, Lin28a, Lmnb1, LOC100045848, LOC100505088, LOC100505168, Lratd2, Lyar, Mad2l1, Mak16, Mal2, Malsu1,
Mars1, Mat2a, Mcm10, Mcm3, Mcm4, Mdc1, Mest, Mmachc, Mreg, Mrpl23, Mrpl34, Mrpl36, Mrps22, Msmo1, Mtap, Mthfd1, Mthfd2, Mtm1, Naa15, Naa50, Nap1l4, Naxd, Ncapg, Nckap1, Nlk,
Nop56, Nop58, Nsun2, Nucleolin, Nudt11, Nup37, Pacsin2, Pantr1, Parl, Pbdc1, Pbk, Pcna, Pdap1, Pde3b, Pdgfc, Peg10, Pfas, Pgam1, Pin4, Pip4p2, Pkm, Plch1, Pnp, Pnp2, Pole,
Polr2b, Polr2l, Pomp, Pou3f3, Ppa1, Ppid, Ppip5k2, Ppp1r14b, Pprc1, Prc1, Prkcsh, Prom1, Prr13, Psat1, Psma7, Psmc4, Psmd12, Psmd2, Ranbp1, Rap1a, Rc3h1, Rcc1, Rdh10, Ret, Rexo2,
Rfwd3, Rpa1, Rprm, Rps12, Rps27l, Rrm2, Sall4, Scd1, Scd2, Septin11, Slc25a13, Slc25a5, Slc2a1, Slc2a3, Slc30a9, Slc7a6, Smc4, Smtnl2, Snhg12, Snord47, Snrpb, Acat2, Spsb4, Srm, Srp68,
Srpk1, Srsf7, Ssb, Stk4, Supt16, Tab3, Taf13, Tars1, Tek, Tex30, Tfap2a, Tigd3, Timm23, Timm8a1, Tmem181b-ps, Tomm34, Trim28, Trim59, Ttc13, Tti1, Ubac1, Uchl3, Usp10, Usp39, Uspl1,
Uxt, Wasf1, Wdfy2, Wfdc15b, Wfdc2, Zfp275, Zfp280b, Zfp334, Zfp35, Zfp512, Zfp691, Zfp955a, Zgrf1, Zmpste24, Zwilch
